# CPC017 PHH 24H-jak3 inhibitor vi-10.0

Organism: Homo sapiens
Source: Enrichr library LINCS L1000 Chem Pert
Set type: genes differentially expressed after treatment with a drug or compound
Resource: https://clue.io/

Up-regulated or higher (29):
HYAL4, NRP2, CTTN, DCAF8, CHM, PMP22, DNAJB1, L1CAM, ACAA2, SPICE1, PDE4DIP, CES2, TNFRSF11B, CPOX, NPBWR2, CDKN1B, EPS8, GNRHR, HSPA13, KRIT1, RAB11FIP2, PKLR, KCNK7, FOXI1, ST6GAL1,
PIK3CA, FAM234B, COL4A1, PAIP1

Down-regulated or lower (54):
- POLD4 (DNA polymerase delta 4, accessory subunit)
- AXIN1 (axin 1)
- COLGALT2 (collagen beta(1-O)galactosyltransferase 2)
- ATP5PD (ATP synthase peripheral stalk subunit d)
- EVA1B (eva-1 homolog B)
- KIF17 (kinesin family member 17)
- IFNA2 (interferon alpha 2)
- CD40 (CD40 molecule)
- DHRS2 (dehydrogenase/reductase 2)
- MISP (mitotic spindle positioning)
- PLS1 (plastin 1)
- CDK10 (cyclin dependent kinase 10)
- BMAL1 (basic helix-loop-helix ARNT like 1)
- GRN (granulin precursor)
- IGLV6-57 (immunoglobulin lambda variable 6-57)
- DDB1 (damage specific DNA binding protein 1)
- DPYSL4 (dihydropyrimidinase like 4)
- RRN3 (RNA polymerase I transcription factor RRN3)
- DNASE2 (deoxyribonuclease 2, lysosomal)
- TMEM267 (transmembrane protein 267)
- UTP25 (UTP25 small subunit processome component)
- GNG5 (G protein subunit gamma 5)
- ISL1 (ISL LIM homeobox 1)
- C6orf62 (chromosome 6 open reading frame 62)
- NRG1 (neuregulin 1)
- FAM120A (family with sequence similarity 120 member A)
- DICER1 (dicer 1, ribonuclease III)
- ATP6V1D (ATPase H+ transporting V1 subunit D)
- ERG (ETS transcription factor ERG)
- PHKB (phosphorylase kinase regulatory subunit beta)
- PRB1 (proline rich protein BstNI subfamily 1)
- USP14 (ubiquitin specific peptidase 14)
- GPD2 (glycerol-3-phosphate dehydrogenase 2)
- ADAMTS8 (ADAM metallopeptidase with thrombospondin type 1 motif 8)
- CD47 (CD47 molecule)
- BTNL2 (butyrophilin like 2)
- H2AC11 (H2A clustered histone 11)
- COMT (catechol-O-methyltransferase)
- FBLN1 (fibulin 1)
- KAZN (kazrin, periplakin interacting protein)
- TNFRSF21 (TNF receptor superfamily member 21)
- TGFB1 (transforming growth factor beta 1)
- GFAP (glial fibrillary acidic protein)
- NRP1 (neuropilin 1)
- ETF1 (eukaryotic translation termination factor 1)
- EPRS1 (glutamyl-prolyl-tRNA synthetase 1)
- CEP135 (centrosomal protein 135)
- H3C11 (H3 clustered histone 11)
- GM2A (ganglioside GM2 activator)
- RPS6KA1 (ribosomal protein S6 kinase A1)
- CACYBP (calcyclin binding protein)
- IQGAP1 (IQ motif containing GTPase activating protein 1)
- ACTL7A (actin like 7A)
- PDPK1 (3-phosphoinositide dependent protein kinase 1)
